Gene list: Bestatin_COLO 205
Species: Homo sapiens
Database: Harmonizome dataset Tahoe Therapeutics Tahoe 100M Perturbation Atlas
Description: Bestatin perturbation in COLO 205 cell line (Tahoe Therapeutics)
Set type: drug perturbation
Association: gene-drug perturbation associations by differential expression of gene following drug perturbation
Measurement: gene expression by RNA-seq

Increased expression (100):
- ERRFI1 (ERBB receptor feedback inhibitor 1)
- SCD (stearoyl-CoA desaturase)
- ATP1B1 (ATPase Na+/K+ transporting subunit beta 1)
- TSC22D1 (TSC22 domain family member 1)
- NDRG1 (N-myc downstream regulated 1)
- LDHA (lactate dehydrogenase A)
- EGLN3 (egl-9 family hypoxia inducible factor 3)
- MBNL2 (muscleblind like splicing regulator 2)
- GBE1 (1,4-alpha-glucan branching enzyme 1)
- MACC1 (MET transcriptional regulator MACC1)
- FNDC3B (fibronectin type III domain containing 3B)
- GOLGB1 (golgin B1)
- FTH1 (ferritin heavy chain 1)
- ZMYND8 (zinc finger MYND-type containing 8)
- P4HA1 (prolyl 4-hydroxylase subunit alpha 1)
- EZR (ezrin)
- IGFBP3 (insulin like growth factor binding protein 3)
- PLOD2 (procollagen-lysine,2-oxoglutarate 5-dioxygenase 2)
- BCLAF1 (BCL2 associated transcription factor 1)
- TOB1 (transducer of ERBB2, 1)
- DSPP (dentin sialophosphoprotein)
- MORF4L2 (mortality factor 4 like 2)
- LMO7 (LIM domain 7)
- IFNGR1 (interferon gamma receptor 1)
- MXI1 (MAX interactor 1, dimerization protein)
- WDR45B (WD repeat domain 45B)
- EHF (ETS homologous factor)
- CANX (calnexin)
- FNDC3A (fibronectin type III domain containing 3A)
- NPSR1 (neuropeptide S receptor 1)
- SYNE2 (spectrin repeat containing nuclear envelope protein 2)
- PCK1 (phosphoenolpyruvate carboxykinase 1)
- LPCAT1 (lysophosphatidylcholine acyltransferase 1)
- BHLHE40 (basic helix-loop-helix family member e40)
- CLTC (clathrin heavy chain)
- RREB1 (ras responsive element binding protein 1)
- PTEN (phosphatase and tensin homolog)
- GNPDA1 (glucosamine-6-phosphate deaminase 1)
- ARRDC3 (arrestin domain containing 3)
- MLEC (malectin)
- CXCL8 (C-X-C motif chemokine ligand 8)
- ACBD3 (acyl-CoA binding domain containing 3)
- ANKHD1 (ankyrin repeat and KH domain containing 1)
- ARGLU1 (arginine and glutamate rich 1)
- PABPC1 (poly(A) binding protein cytoplasmic 1)
- PACSIN2 (protein kinase C and casein kinase substrate in neurons 2)
- ABHD2 (abhydrolase domain containing 2, acylglycerol lipase)
- EPS8 (EGFR pathway substrate 8, signaling adaptor)
- STK39 (serine/threonine kinase 39)
- THOC2 (THO complex subunit 2)
- KRT18 (keratin 18)
- CMIP (c-Maf inducing protein)
- FHIP1A (FHF complex subunit HOOK interacting protein 1A)
- ZKSCAN1 (zinc finger with KRAB and SCAN domains 1)
- PPP1CB (protein phosphatase 1 catalytic subunit beta)
- KIF16B (kinesin family member 16B)
- XRN1 (5'-3' exoribonuclease 1)
- MBOAT2 (membrane bound glycerophospholipid O-acyltransferase 2)
- SREBF2 (sterol regulatory element binding transcription factor 2)
- PDIA3 (protein disulfide isomerase family A member 3)
- NT5C3A (5'-nucleotidase, cytosolic IIIA)
- SEC31A (SEC31 homolog A, COPII component)
- ENO1 (enolase 1)
- TMEM123 (transmembrane protein 123)
- PARP9 (poly(ADP-ribose) polymerase family member 9)
- JUN (Jun proto-oncogene, AP-1 transcription factor subunit)
- AKAP9 (A-kinase anchoring protein 9)
- RAB1A (RAB1A, member RAS oncogene family)
- MEF2A (myocyte enhancer factor 2A)
- PHC3 (polyhomeotic homolog 3)
- GRK3 (G protein-coupled receptor kinase 3)
- TMED2 (transmembrane p24 trafficking protein 2)
- TMCC1 (transmembrane and coiled-coil domain family 1)
- ZC3H11A (zinc finger CCCH-type containing 11A)
- GOLGA4 (golgin A4)
- BNIP3L (BCL2 interacting protein 3 like)
- VOPP1 (VOPP1 WW domain binding protein)
- SLC22A23 (solute carrier family 22 member 23)
- PLA2G2A (phospholipase A2 group IIA)
- SFTPA2 (surfactant protein A2)
- STYXL2 (serine/threonine/tyrosine interacting like 2)
- TM9SF2 (transmembrane 9 superfamily member 2)
- GALNT3 (polypeptide N-acetylgalactosaminyltransferase 3)
- PRRC2C (proline rich coiled-coil 2C)
- ABLIM1 (actin binding LIM protein 1)
- HELZ (helicase with zinc finger)
- PNPLA8 (patatin like domain 8, phospholipase A2)
- GPBP1L1 (GC-rich promoter binding protein 1 like 1)
- SEC24D (SEC24 homolog D, COPII component)
- EIF3A (eukaryotic translation initiation factor 3 subunit A)
- CALU (calumenin)
- LCORL (ligand dependent nuclear receptor corepressor like)
- RACK1 (receptor for activated C kinase 1)
- MED15 (mediator complex subunit 15)
- MCTP2 (multiple C2 and transmembrane domain containing 2)
- TRIP11 (thyroid hormone receptor interactor 11)
- ARF4 (ARF GTPase 4)
- NIPSNAP2 (nipsnap homolog 2)
- HYOU1 (hypoxia up-regulated 1)
- EIF2AK3 (eukaryotic translation initiation factor 2 alpha kinase 3)

Decreased expression (100):
- TPT1 (tumor protein, translationally-controlled 1)
- HLA-B (major histocompatibility complex, class I, B)
- INTS6 (integrator complex subunit 6)
- LCN2 (lipocalin 2)
- GAPDH (glyceraldehyde-3-phosphate dehydrogenase)
- B2M (beta-2-microglobulin)
- C6orf132 (chromosome 6 open reading frame 132)
- VCL (vinculin)
- EPSTI1 (epithelial stromal interaction 1)
- RPL35A (ribosomal protein L35a)
- TMSB10 (thymosin beta 10)
- EGR1 (early growth response 1)
- RNF213 (ring finger protein 213)
- N4BP2L2 (NEDD4 binding protein 2 like 2)
- IFI6 (interferon alpha inducible protein 6)
- LRCH1 (leucine rich repeats and calponin homology domain containing 1)
- AHI1 (Abelson helper integration site 1)
- ANXA2 (annexin A2)
- RIGI (RNA sensor RIG-I)
- RPLP1 (ribosomal protein lateral stalk subunit P1)
- MT2A (metallothionein 2A)
- SP100 (SP100 nuclear body protein)
- FTL (ferritin light chain)
- MAP7 (microtubule associated protein 7)
- DNAJC15 (DnaJ heat shock protein family (Hsp40) member C15)
- GMDS (GDP-mannose 4,6-dehydratase)
- PAN3 (poly(A) specific ribonuclease subunit PAN3)
- CHST11 (carbohydrate sulfotransferase 11)
- ACTN4 (actinin alpha 4)
- HCN1 (hyperpolarization activated cyclic nucleotide gated potassium channel 1)
- B4GALT5 (beta-1,4-galactosyltransferase 5)
- RAB7A (RAB7A, member RAS oncogene family)
- ZBTB20 (zinc finger and BTB domain containing 20)
- RPL19 (ribosomal protein L19)
- NFAT5 (nuclear factor of activated T cells 5)
- HLA-C (major histocompatibility complex, class I, C)
- SHB (SH2 domain containing adaptor protein B)
- RPS19 (ribosomal protein S19)
- HNRNPH1 (heterogeneous nuclear ribonucleoprotein H1)
- RPL11 (ribosomal protein L11)
- GCLC (glutamate-cysteine ligase catalytic subunit)
- RPS24 (ribosomal protein S24)
- NSMCE2 (NSE2 SUMO ligase component of SMC5/6 complex)
- LPP (LIM domain containing preferred translocation partner in lipoma)
- DDX17 (DEAD-box helicase 17)
- STK24 (serine/threonine kinase 24)
- MYO1E (myosin IE)
- MT1X (metallothionein 1X)
- RPL7L1 (ribosomal protein L7 like 1)
- PLCB1 (phospholipase C beta 1)
- ATXN1 (ataxin 1)
- SAMD12 (sterile alpha motif domain containing 12)
- ETV6 (ETS variant transcription factor 6)
- LOC112694756 (uncharaterized LOC112694756)
- FOXP1 (forkhead box P1)
- RPS6 (ribosomal protein S6)
- CTNND1 (catenin delta 1)
- RPL23 (ribosomal protein L23)
- VMP1 (vacuole membrane protein 1)
- CTNNA1 (catenin alpha 1)
- S100A10 (S100 calcium binding protein A10)
- TNFRSF21 (TNF receptor superfamily member 21)
- NCKAP5 (NCK associated protein 5)
- PRKCA (protein kinase C alpha)
- MX2 (MX dynamin like GTPase 2)
- PERP (p53 apoptosis effector related to PMP22)
- RSAD2 (radical S-adenosyl methionine domain containing 2)
- PLSCR1 (phospholipid scramblase 1)
- H3-3B (H3.3 histone B)
- DDX5 (DEAD-box helicase 5)
- H1-0 (H1.0 linker histone)
- PTMA (prothymosin alpha)
- STS (steroid sulfatase)
- JAK1 (Janus kinase 1)
- DDX60L (DExD/H-box 60 like)
- APLP2 (amyloid beta precursor like protein 2)
- ERBIN (erbb2 interacting protein)
- WSB1 (WD repeat and SOCS box containing 1)
- BTBD9 (BTB domain containing 9)
- GPRC5A (G protein-coupled receptor class C group 5 member A)
- RPL31 (ribosomal protein L31)
- RPL12 (ribosomal protein L12)
- RABGAP1L (RAB GTPase activating protein 1 like)
- RPL37 (ribosomal protein L37)
- XAF1 (XIAP associated factor 1)
- SMYD3 (SET and MYND domain containing 3)
- RNF43 (ring finger protein 43)
- HLA-A (major histocompatibility complex, class I, A)
- TJP1 (tight junction protein 1)
- MAP3K5 (mitogen-activated protein kinase kinase kinase 5)
- RAD51B (RAD51 paralog B)
- CLDN4 (claudin 4)
- RPL28 (ribosomal protein L28)
- ATP11A (ATPase phospholipid transporting 11A)
- NT5C2 (5'-nucleotidase, cytosolic II)
- AKAP13 (A-kinase anchoring protein 13)
- ELF3 (E74 like ETS transcription factor 3)
- NF1 (neurofibromin 1)
- YAP1 (Yes1 associated transcriptional regulator)
- RPL34 (ribosomal protein L34)
